BRD-A37735495_2-[(chloroacetyl)(4-fluorophenyl)amino]-N-cyclohexyl-2-pyridin-3-ylacetamide_A375_6.0_h_10.0_um
Homo sapiens, Harmonizome dataset LINCS L1000 CMAP Signatures of Differentially Expressed Genes for Small Molecules

Set type: small molecule perturbation
Association: gene-small molecule associations by differential expression of gene following small molecule perturbation
Measurement: gene expression by L1000 assay

Increased expression (79):
- XIST (X inactive specific transcript)
- INSIG1 (insulin induced gene 1)
- TFF3 (trefoil factor 3)
- PCK1 (phosphoenolpyruvate carboxykinase 1)
- MMP12 (matrix metallopeptidase 12)
- ZFP36 (ZFP36 zinc finger CCCH-type)
- STC1 (stanniocalcin 1)
- VEGFA (vascular endothelial growth factor A)
- SERPINA1 (serpin family A member 1)
- ATF3 (activating transcription factor 3)
- ASS1 (argininosuccinate synthase 1)
- RGCC (regulator of cell cycle)
- TRPS1 (transcriptional repressor GATA binding 1)
- CHI3L2 (chitinase 3 like 2)
- HDAC9 (histone deacetylase 9)
- ID4 (inhibitor of DNA binding 4)
- HMOX1 (heme oxygenase 1)
- TRIM36 (tripartite motif containing 36)
- IFI27 (interferon alpha inducible protein 27)
- MMP3 (matrix metallopeptidase 3)
- SFRP4 (secreted frizzled related protein 4)
- HSPA6 (heat shock protein family A (Hsp70) member 6)
- ADIRF (adipogenesis regulatory factor)
- MMP9 (matrix metallopeptidase 9)
- NEAT1 (nuclear paraspeckle assembly transcript 1)
- JUNB (JunB proto-oncogene, AP-1 transcription factor subunit)
- F11R (F11 receptor)
- CLDN3 (claudin 3)
- RGS16 (regulator of G protein signaling 16)
- ACKR3 (atypical chemokine receptor 3)
- IGHM (immunoglobulin heavy constant mu)
- GLUL (glutamate-ammonia ligase)
- F3 (coagulation factor III, tissue factor)
- BTG2 (BTG anti-proliferation factor 2)
- NMRK1 (nicotinamide riboside kinase 1)
- TCF21 (transcription factor 21)
- H2BC8 (H2B clustered histone 8)
- KCNJ2 (potassium inwardly rectifying channel subfamily J member 2)
- GPER1 (G protein-coupled estrogen receptor 1)
- ELF5 (E74 like ETS transcription factor 5)
- SFN (stratifin)
- KRT19 (keratin 19)
- HSPA1A (heat shock protein family A (Hsp70) member 1A)
- NR4A1 (nuclear receptor subfamily 4 group A member 1)
- CLU (clusterin)
- DDIT4 (DNA damage inducible transcript 4)
- CLDN7 (claudin 7)
- KLF6 (KLF transcription factor 6)
- JUN (Jun proto-oncogene, AP-1 transcription factor subunit)
- HSPA2 (heat shock protein family A (Hsp70) member 2)
- FCGBP (Fc gamma binding protein)
- ADM (adrenomedullin)
- ROBO1 (roundabout guidance receptor 1)
- DNAJB1 (DnaJ heat shock protein family (Hsp40) member B1)
- LMO4 (LIM domain only 4)
- PTPRC (protein tyrosine phosphatase receptor type C)
- FOSB (FosB proto-oncogene, AP-1 transcription factor subunit)
- CDC50B (cell division cycle 50 P4-ATPase accessory subunit B)
- ZG16 (zymogen granule protein 16)
- PEG3 (paternally expressed 3)
- CXCL2 (C-X-C motif chemokine ligand 2)
- 1060P11.3
- MUC5B (mucin 5B, oligomeric mucus/gel-forming)
- SCG5 (secretogranin V)
- SEL1L3 (SEL1L family member 3)
- MMP1 (matrix metallopeptidase 1)
- DUSP5 (dual specificity phosphatase 5)
- THBD (thrombomodulin)
- CLCA1 (chloride channel accessory 1)
- PCDH9 (protocadherin 9)
- ENPP1 (ectonucleotide pyrophosphatase/phosphodiesterase 1)
- SULF1 (sulfatase 1)
- EGR1 (early growth response 1)
- EIF1 (eukaryotic translation initiation factor 1)
- CHI3L1 (chitinase 3 like 1)
- NDRG1 (N-myc downstream regulated 1)
- DCUN1D4 (defective in cullin neddylation 1 domain containing 4)
- TPBG (trophoblast glycoprotein)
- IL1R1 (interleukin 1 receptor type 1)

Decreased expression (98):
ACSL1 ACTN1 AHR AKR1B1 ALOX5 APOBEC3G ARL6IP1 ARL6IP5 ATP6V1D BASP1 C5orf15 CAPZA2 CBR3 CCNF CCNG1 CD58 CD59 CD74 CD99 CEMIP2 CNP COL4A2 CRYBG1 CTSH CYTL1
DCT DDX3Y DEGS1 DNAJA3 EIF1AY EIF4B ELK3 ERBB3 EZH2 FABP4 FEN1 FLNB FSTL1 FXYD2 GNAS GOLM1 GPX1 HLA-DPA1 HLA-DPB1 HLA-DRA HLA-DRB1 HOXA10 HOXB6 HOXB7 HOXC6
IFITM2 IFITM3 IGSF3 IRS2 KRT10 LAMB1 LAMC1 LAT2 LMO2 MARCKSL1 MET MLEC MRPL33 NEDD9 NME4 NNMT NREP NRN1 PDLIM2 POLR2L POMZP3 PON2 PPARG PRKCA PRKD3
PRSS23 QPCT RAB31 RPS11 RPS4Y1 RPS6KA1 RRS1 SACM1L SERPINB9 SERPINE2 SLC25A46 SPARC SPCS1 SPOCK1 SYNGR1 TBC1D16 TBC1D4 TCN1 TFB2M TLE4 UBE2E1 VCAN ZBTB18
